Gene list: ULK-101_LOX-IMVI
Species: Homo sapiens
Database: Harmonizome dataset Tahoe Therapeutics Tahoe 100M Perturbation Atlas
Description: ULK-101 perturbation in LOX-IMVI cell line (Tahoe Therapeutics)
Set type: drug perturbation
Association: gene-drug perturbation associations by differential expression of gene following drug perturbation
Measurement: gene expression by RNA-seq

Increased expression (100):
GAPDH, NPM1, PABPC1, ABL2, HSP90AB1, PLOD2, EFNA5, SLC2A3, MCTP1, ERRFI1, ETS1, NEDD4L, EXT1, TXNIP, HDAC9, GLS2, AHNAK, TEAD1, SMURF2, DST, SAMD4A, JMJD1C, TMPRSS15, EEF2, ELL2,
HNRNPA1, RAD21, EEF1A1, ITGB1, ASAP1, PRKDC, NAP1L1, HIVEP2, PBX3, EPB41L2, YBX3, UGCG, PTPRG, EPG5, TSC22D2, STC1, RUNX1, IPO7, PALM2AKAP2, LIMA1, RTN4, YBX1, CRIM1, WDR26, PCBP2,
TRIO, NAMPT, NCKAP1, OSBPL8, CDK6, PPP1R15A, ASPH, NUP58, IGF2BP2, SPATS2L, EIF3A, YWHAZ, IRS2, P4HA1, PRKCE, PNRC1, ZEB1, MAP4K4, CD163L1, HMGA2, TFRC, TLE4, ATP13A3, DDAH1, EGLN1,
LOC112694756, APP, CD44, FXR1, UAP1, BRD2, GPHN, ZSWIM6, KDM3A, HSPA8, RPL4, NEK7, ARPC2, KLF7, CORO1C, PEAK1, TMBIM6, WDFY2, EIF4G2, TOP1, XRCC5, RPS18, DDX5, DTNA, PTPRJ

Decreased expression (100):
- TMSB10 (thymosin beta 10)
- VIM (vimentin)
- PTMA (prothymosin alpha)
- RPL35A (ribosomal protein L35a)
- TPT1 (tumor protein, translationally-controlled 1)
- RPL37A (ribosomal protein L37a)
- RPS6 (ribosomal protein S6)
- HSP90B1 (heat shock protein 90 beta family member 1)
- NDRG1 (N-myc downstream regulated 1)
- SLC8A1 (solute carrier family 8 member A1)
- RPS29 (ribosomal protein S29)
- RPS13 (ribosomal protein S13)
- RPL31 (ribosomal protein L31)
- MT2A (metallothionein 2A)
- RPS27A (ribosomal protein S27a)
- PHACTR1 (phosphatase and actin regulator 1)
- FN1 (fibronectin 1)
- RPLP1 (ribosomal protein lateral stalk subunit P1)
- NALF1 (NALCN channel auxiliary factor 1)
- ADAMTS6 (ADAM metallopeptidase with thrombospondin type 1 motif 6)
- RPS25 (ribosomal protein S25)
- RPS3 (ribosomal protein S3)
- AKAP12 (A-kinase anchoring protein 12)
- RPS12 (ribosomal protein S12)
- KCNMA1 (potassium calcium-activated channel subfamily M alpha 1)
- RPLP2 (ribosomal protein lateral stalk subunit P2)
- CDH13 (cadherin 13)
- RPL37 (ribosomal protein L37)
- RPS19 (ribosomal protein S19)
- GBE1 (1,4-alpha-glucan branching enzyme 1)
- RPL9 (ribosomal protein L9)
- PDE4D (phosphodiesterase 4D)
- POTEF (POTE ankyrin domain family member F)
- RPL11 (ribosomal protein L11)
- RPL38 (ribosomal protein L38)
- KIAA1217 (KIAA1217)
- RPL13A (ribosomal protein L13a)
- PTK2 (protein tyrosine kinase 2)
- RPS8 (ribosomal protein S8)
- ENO2 (enolase 2)
- CALM1 (calmodulin 1)
- CUX1 (cut like homeobox 1)
- WSB1 (WD repeat and SOCS box containing 1)
- RPS10 (ribosomal protein S10)
- PLEKHA5 (pleckstrin homology domain containing A5)
- RPS23 (ribosomal protein S23)
- NAV1 (neuron navigator 1)
- RPL36 (ribosomal protein L36)
- RAD51B (RAD51 paralog B)
- RPS20 (ribosomal protein S20)
- RPL19 (ribosomal protein L19)
- RPS16 (ribosomal protein S16)
- UQCRB (ubiquinol-cytochrome c reductase binding protein)
- RPS17 (ribosomal protein S17)
- GNAS (GNAS complex locus)
- RPS21 (ribosomal protein S21)
- SPARC (secreted protein acidic and cysteine rich)
- PTCHD4 (patched domain containing 4)
- HLA-B (major histocompatibility complex, class I, B)
- FOXP1 (forkhead box P1)
- RAN (RAN, member RAS oncogene family)
- PDIA3 (protein disulfide isomerase family A member 3)
- RPS27 (ribosomal protein S27)
- RPL34 (ribosomal protein L34)
- IGFBP3 (insulin like growth factor binding protein 3)
- RPL36A (ribosomal protein L36a)
- RPL7A (ribosomal protein L7a)
- RPL28 (ribosomal protein L28)
- SAMD3 (sterile alpha motif domain containing 3)
- RPL23 (ribosomal protein L23)
- COL6A1 (collagen type VI alpha 1 chain)
- RPS11 (ribosomal protein S11)
- PRSS23 (serine protease 23)
- AGAP1 (ArfGAP with GTPase domain, ankyrin repeat and PH domain 1)
- EGFR (epidermal growth factor receptor)
- SERPINE1 (serpin family E member 1)
- APBB2 (amyloid beta precursor protein binding family B member 2)
- VDAC1 (voltage dependent anion channel 1)
- TANC2 (tetratricopeptide repeat, ankyrin repeat and coiled-coil containing 2)
- P4HB (prolyl 4-hydroxylase subunit beta)
- COL6A2 (collagen type VI alpha 2 chain)
- HSPA5 (heat shock protein family A (Hsp70) member 5)
- HLA-A (major histocompatibility complex, class I, A)
- SBF2 (SET binding factor 2)
- ANKRD11 (ankyrin repeat domain 11)
- NSD2 (nuclear receptor binding SET domain protein 2)
- PRKG1 (protein kinase cGMP-dependent 1)
- RPL5 (ribosomal protein L5)
- CMIP (c-Maf inducing protein)
- COL27A1 (collagen type XXVII alpha 1 chain)
- RPS15 (ribosomal protein S15)
- PDIA6 (protein disulfide isomerase family A member 6)
- PFN1 (profilin 1)
- B2M (beta-2-microglobulin)
- KIAA1549L (KIAA1549 like)
- CD109 (CD109 molecule)
- RBMS1 (RNA binding motif single stranded interacting protein 1)
- C2CD2 (C2 calcium dependent domain containing 2)
- TBCA (tubulin folding cofactor A)
- S100A9 (S100 calcium binding protein A9)
